Organism: Mus musculus
Source: Enrichr library Disease Perturbations from GEO
Set type: genes differentially expressed in disease samples or models against controls
Resource: http://www.ncbi.nlm.nih.gov/geo/

Up-regulated or higher (332):
2700099C18Rik, 5430421N21RIK, Aadat, Aass, Abcb4, Acadm, Adipor2, Adk, Agt, Ahcy, Ahsg, AI506816, Aldh2, Ang, Ang2, Ap2b1, Apcs, Apoc2, Apof, Arf1, Asf1b, Asgr2, AW112010, Bckdhb, Bmyc,
Bsg, C2, C4bp, C8g, C9, Calm1, Camk2a, Ccnl2, Cdan1, Cdc42ep4, Cdkn1a, Ceacam1, Ces3a, Cfh, Cfi, Chmp6, Clps, Cmbl, Cnih1, Cog6, Comt, Cox16, Cox5b, Cox7b, Cp,
Cpne3, Cpox, Cpsf4, Creg1, Csrp2, Scp2, Ctnnb1, Ctrl, Ctse, Cyp17a1, Cyp2c50, Cyp2c67, Cyp2c70, Cyp2d9, Cyp4a10, Cyp4a12b, Cyp4a14, Cyth2, Dab2ip, Ddt, Dhrs7, Dio1, Crp, Dmgdh, Dnajb4,
Dnajc9, Dnm1, Drd3, Dscaml1, Dusp1, Dynll1, Ebp, Ech1, Egfr, Lbp, Elf3, Elovl1, Erbb4, Erlin1, Ero1b, Etfa, Ethe1, Evx2, F10, F2, Fbxo8, Fggy, Fkbp2, G6pc3, Gabbr1,
Gcm1, Ggnbp2, Ggta1, Glipr2, Gm10845, Gm2889, Gm6570, Gm9222, Gml, Gnai3, Gng3, Gng5, Gpx2, Gstk1, Gstm1, H2-Oa, Hbb-b2, Hbb-bh1, Hbb-y, Hebp1, Herpud1, Hgfac, Hgs, Hoxa13, Hoxc8,
Hpn, Hsd11b1, Hsp90b1, Hspa5, Dap, Ifitm10, Ifitm2, Ifitm3, Igf1, Igsf10, Iigp1, Il9r, Inhbc, Inhca, Inpp4a, Itih1, Itih2, Itih3, Itih4, Jtb, Jun, Jund, Jup, Klrb1b, Krt12,
Krtap13, Krtap5-1, Krtap9-1, Lamp2, Laptm4a, Lcat, Lcn2, Litaf, Lpin1, Lrg1, Lsr, Ly6a, Ly6h, Mageb3, Man2a1, Man2c1, Manf, Mark2, Mbl2, Mgst1, Minpp1, Mis18bp1, Mpp7, Mrfap1, Mrpl27,
Mrpl3, Mrps24, Msrb1, Mt1, Mt2, Mt3, Mtrf1l, Mug1, Mug2, Mug3-ps, Mx2, Myo1f, Ndfip1, Ndrg2, Ndufa8, Ndufb5, Ninj1, Nkx2-9, Hrg, Oc90, Orm1, Oxt, P2rx7, Pabpc1, Papolb,
Pdia3, Pdia4, Pdia6, Pdyn, Pfn1, Pigr, Pigt, Pipox, Pla2g4f, Plac8, Plbd1, Plg, Plk2, Pnp, Pnrc1, Polr2m, Pon1, Pou3f4, Ppdpf, Ppib, Ppp1r3c, Prdx1, Prdx4, Prdx6, Prl2c3,
Prlr, Prmt2ip, Psmd9, Pter, Ptprr, Pttg1, Pvalb, Pxmp2, Rab18, Rac1, Rad51b, Rae1, Rdh5, Retsat, Rgs11, Rnase4, Rnf141, Rnf225, Rpl23a, Rpl27a-ps4, Rpl7, Rpl7a, Rplp1, Rps10, Rps13,
Rps15a, Rps16-ps2, Rps18-ps6, Rps23, Rps26, Rps3, Rps3a1, Rps5, Rps6, Rps7, S100a8, S1pr3, Saa3, Scarb1, Sdhb, Sec61g, Selenoh, Sema3e, Sema5b, Sema6a, Serinc3, Serp1, Serpina10, Serpina3k, Serpina3n,
Serpina6, Serpind1, Serpinf2, Serping1, Spp1, Slc10a1, Slc22a17, Slc25a15, Slc27a5, Slc35b1, Slc37a4, Slc4a2, Slc7a2, Slc9a8, Smim14, Socs5, Spcs2, Spice1, Srcap, St3gal3, Stbd1, Stk24, Sult1b1, Syt9, Tacr1,
Tax1bp3, Tcn2, Tff1, Th, Timm23, Tle5, Tmco1, Tmed10, Tmed2, Tmed9, Tmem183a, Tmem234, Tmem38b, Tpmt, Tradd, Tram1, Trip6, Trir, Tuba1b, Tuba1c, Txndc5, Tymp, Ubtf, Ugt1a10, Uqcr10,
Vkorc1, Vtn, Rad51, Zap70, Zbtb47, Zdhhc9, Zyx

Down-regulated or lower (268):
Gdi1 Psmb3 D17892 Timm13 Psmd4 Samm50 Gclc Pold2 S100a10 Rgs16 Fgb Capns1 Galk1 Vnn1 Tmem147 Naxe Cd1d1 Ybx1 Il18 Mup3 Gpx4 Slc26a1 Cebpd Akr1c13 Abcc3
Srebf1 Nudt19 Pcyt2 Aplp2 Csad H2-Q2 Pmel Cyp2b9 Apoc4 Pdk1 Tkt Dbp Creb3l1 H2bc4 Ctdsp2 Gstp1 Rpl14 Gaa Ca3 Orm2 Prpsap1 Slc22a1 Raet1a Btg2 Strn4
Adi1 Cst3 Reep6 Zfp600 Ftl1-ps2 Mllt3 Ctsd Cdo1 Aqp8 Cyp2b10 Hmgcl Rbp4 Hba-ps3 Fdps Sqstm1 Ehhadh Trh Sord Upp2 Krt8 Hibadh Anxa5 Fkbp1a Scd1 Akr1c6
Uqcr11 Cebpa Pck1 Ces1d Sc5d Acsl5 Tulp1 Actg1 Pcbp2 Hsd3b7 LOC100044627 Nipsnap1 Adh1 Mgst3 Cyp3a11 Myl12a Ugdh Baat Exosc4 Bok Tmem205 H2-T13 Ephx2 Fasn C3
Plk3 Col6a2 Prss29 Or13e8 Tubb3 Cox7a2 Tnf Cyp3a16 Oat Ly6c1 Sstr1 Pold4 Ldlr Magea7-ps Eif4e F12 Rpl28 Actg2 Me1 Cd93 Med27 D2Ertd63e Pex11a Hc Ces1g
Gm7367 Alas1 Lgals1 Pigx Gstt1 Ppara Sprr1a Glul Hal Elovl5 Cyp3a13 Spg21 Esd Apoa4 Eif1 Rasal1 Gsta2 Serpina12 Gpam Cstb Ly6d Aadac Sdhaf1 D6Ertd47e Hmgcs1
H2ac6 Ifi27 Col1a1 Itm2b Thrsp B4galt3 Vpreb1a Plin2 Gjb1 Prdx3 Zbed3 Dnaaf10 Eef1a1 Phyh Elovl6 LOC100048884 Cd59a Fgg C77614 Plcg2 Hmgcs2 Anxa2 Nfs1 Ccr8 Acly
Slc23a3 Acox1 Tubb2a Cfhr4 Cd99 Hsd17b12 Slc48a1 Bud31 Ptms Mup5 Hp Npc1 Cyb5r3 Saa2 Dbi Hba-a1 Hpx Clu Aco2 Uox Arf2 Atp5c1-ps Slc38a4 Cs Cyp2f2
Ldha Cyb5a Gpc4 C4a Saa-ps Atox1 Acaa1a Pdcd4 Ttr Tat Pltp Ces1c Qdpr Tmem176b Slc25a10 H3f3b Ugt2b5 Fh1 Ccn2 Col9a1 Pgm2 Mbl1 Cidea Rgn Glns-ps1
Hamp Amacr Cyp2a5 Slc25a47 BC004004 Gstm6 Shf Nherf1 Gtf3c2 Acaa1b Sigmar1 Aldh3a2 Dcaf11 Dcn Bhlhe40 Zc3h3 Mup4 Acat2 Inmt Dhcr24 Nsmce1 Cdc42 Cplx1 Mup7 S100a11
Uty Pdlim1 Fmnl3 Mttp Fga Lamp1 Abcd3 Fads1 Psen2 Mdh2 Mir686 Ca6 Tuba3a H2-K2 Uqcrc2 Mup1 Hba-a2 Gstm3

Set: Type 2 diabetes mellitus C0011860 mouse GSE2899 sample 45
Study: GSE2899
